Organism: Homo sapiens
Source: Harmonizome dataset Tahoe Therapeutics Tahoe 100M Perturbation Atlas
Set type: drug perturbation
Association: gene-drug perturbation associations by differential expression of gene following drug perturbation
Measurement: gene expression by RNA-seq

Increased expression (100):
- TOP2A (DNA topoisomerase II alpha)
- HSP90AA1 (heat shock protein 90 alpha family class A member 1)
- ZNF292 (zinc finger protein 292)
- BIRC3 (baculoviral IAP repeat containing 3)
- TAF1D (TATA-box binding protein associated factor, RNA polymerase I subunit D)
- EIF2S2 (eukaryotic translation initiation factor 2 subunit beta)
- VIM (vimentin)
- SMC4 (structural maintenance of chromosomes 4)
- CHD1 (chromodomain helicase DNA binding protein 1)
- MKI67 (marker of proliferation Ki-67)
- RPL36 (ribosomal protein L36)
- CSNK1A1 (casein kinase 1 alpha 1)
- ASXL1 (ASXL transcriptional regulator 1)
- SET (SET nuclear proto-oncogene)
- CRIM1 (cysteine rich transmembrane BMP regulator 1)
- HSP90AB1 (heat shock protein 90 alpha family class B member 1)
- NCEH1 (neutral cholesterol ester hydrolase 1)
- PDE4D (phosphodiesterase 4D)
- HMMR (hyaluronan mediated motility receptor)
- AKAP9 (A-kinase anchoring protein 9)
- ARIH1 (ariadne RBR E3 ubiquitin protein ligase 1)
- NPM1 (nucleophosmin 1)
- RTN4 (reticulon 4)
- RPS3 (ribosomal protein S3)
- RPLP1 (ribosomal protein lateral stalk subunit P1)
- CALM2 (calmodulin 2)
- KIF5B (kinesin family member 5B)
- RPS12 (ribosomal protein S12)
- HMGB2 (high mobility group box 2)
- RPL23 (ribosomal protein L23)
- PABPC1 (poly(A) binding protein cytoplasmic 1)
- RPL26 (ribosomal protein L26)
- VMP1 (vacuole membrane protein 1)
- YBX3 (Y-box binding protein 3)
- GIGYF2 (GRB10 interacting GYF protein 2)
- NAMPT (nicotinamide phosphoribosyltransferase)
- NFAT5 (nuclear factor of activated T cells 5)
- UBE2B (ubiquitin conjugating enzyme E2 B)
- ASPM (assembly factor for spindle microtubules)
- SREK1 (splicing regulatory glutamic acid and lysine rich protein 1)
- B2M (beta-2-microglobulin)
- RSRC2 (arginine and serine rich coiled-coil 2)
- FTH1 (ferritin heavy chain 1)
- RNASEH2A (ribonuclease H2 subunit A)
- HP1BP3 (heterochromatin protein 1 binding protein 3)
- SMYD3 (SET and MYND domain containing 3)
- PCM1 (pericentriolar material 1)
- ACTR2 (actin related protein 2)
- EIF5B (eukaryotic translation initiation factor 5B)
- RPL12 (ribosomal protein L12)
- PRPF40A (pre-mRNA processing factor 40A)
- ANKRD28 (ankyrin repeat domain 28)
- CENPF (centromere protein F)
- TPX2 (TPX2 microtubule nucleation factor)
- NCAPD2 (non-SMC condensin I complex subunit D2)
- HNRNPA2B1 (heterogeneous nuclear ribonucleoprotein A2/B1)
- EIF3A (eukaryotic translation initiation factor 3 subunit A)
- COPB1 (coat protein complex I subunit beta 1)
- WDPCP (WD repeat containing planar cell polarity effector)
- TBC1D5 (TBC1 domain family member 5)
- RBM25 (RNA binding motif protein 25)
- GPRC5A (G protein-coupled receptor class C group 5 member A)
- XPO1 (exportin 1)
- RPS25 (ribosomal protein S25)
- RAD21 (RAD21 cohesin complex component)
- BPTF (bromodomain PHD finger transcription factor)
- TBK1 (TANK binding kinase 1)
- UBAC2 (UBA domain containing 2)
- RPLP2 (ribosomal protein lateral stalk subunit P2)
- CEP295 (centrosomal protein 295)
- CENPE (centromere protein E)
- HJURP (Holliday junction recognition protein)
- EIF2AK3 (eukaryotic translation initiation factor 2 alpha kinase 3)
- PRRC2C (proline rich coiled-coil 2C)
- GOLGA2 (golgin A2)
- ANLN (anillin, actin binding protein)
- BZW1 (basic leucine zipper and W2 domains 1)
- HSPD1 (heat shock protein family D (Hsp60) member 1)
- YWHAG (tyrosine 3-monooxygenase/tryptophan 5-monooxygenase activation protein gamma)
- MSN (moesin)
- RPL17-C18orf32 (RPL17-C18orf32 readthrough)
- ZC3H13 (zinc finger CCCH-type containing 13)
- AURKA (aurora kinase A)
- NUCB2 (nucleobindin 2)
- DNAJC5 (DnaJ heat shock protein family (Hsp40) member C5)
- NUP58 (nucleoporin 58)
- STAT1 (signal transducer and activator of transcription 1)
- CUL3 (cullin 3)
- PCBP2 (poly(rC) binding protein 2)
- KIF2A (kinesin family member 2A)
- KIAA1958 (KIAA1958)
- ADNP (activity dependent neuroprotector homeobox)
- SMC6 (structural maintenance of chromosomes 6)
- RDX (radixin)
- BRD2 (bromodomain containing 2)
- ICAM1 (intercellular adhesion molecule 1)
- ATXN2 (ataxin 2)
- ATXN2L (ataxin 2 like)
- SPTAN1 (spectrin alpha, non-erythrocytic 1)
- ARL6IP1 (ARL6 interacting reticulophagy regulator 1)

Decreased expression (100):
- IGFBP3 (insulin like growth factor binding protein 3)
- GAPDH (glyceraldehyde-3-phosphate dehydrogenase)
- HSP90B1 (heat shock protein 90 beta family member 1)
- AHNAK (AHNAK nucleoprotein)
- TMSB10 (thymosin beta 10)
- TM4SF1 (transmembrane 4 L six family member 1)
- PLOD2 (procollagen-lysine,2-oxoglutarate 5-dioxygenase 2)
- LPP (LIM domain containing preferred translocation partner in lipoma)
- LOC112694756 (uncharaterized LOC112694756)
- TRIO (trio Rho guanine nucleotide exchange factor)
- MACF1 (microtubule actin crosslinking factor 1)
- IGF2 (insulin like growth factor 2)
- DERA (deoxyribose-phosphate aldolase)
- FNDC3B (fibronectin type III domain containing 3B)
- HSPA5 (heat shock protein family A (Hsp70) member 5)
- FLNB (filamin B)
- DST (dystonin)
- SEMA3A (semaphorin 3A)
- TANC2 (tetratricopeptide repeat, ankyrin repeat and coiled-coil containing 2)
- NDRG1 (N-myc downstream regulated 1)
- SERPINE1 (serpin family E member 1)
- MTHFD1L (methylenetetrahydrofolate dehydrogenase (NADP+ dependent) 1 like)
- HMGA2 (high mobility group AT-hook 2)
- NF1 (neurofibromin 1)
- DOCK4 (dedicator of cytokinesis 4)
- ASPH (aspartate beta-hydroxylase)
- ATM (ATM serine/threonine kinase)
- DDX5 (DEAD-box helicase 5)
- SRGAP1 (SLIT-ROBO Rho GTPase activating protein 1)
- DNER (delta/notch like EGF repeat containing)
- FMN1 (formin 1)
- PRR16 (proline rich 16)
- GPC6 (glypican 6)
- UACA (uveal autoantigen with coiled-coil domains and ankyrin repeats)
- TCF12 (transcription factor 12)
- KCNMA1 (potassium calcium-activated channel subfamily M alpha 1)
- IGF2BP2 (insulin like growth factor 2 mRNA binding protein 2)
- MYOF (myoferlin)
- RNF213 (ring finger protein 213)
- APBB2 (amyloid beta precursor protein binding family B member 2)
- CD44 (CD44 molecule (IN blood group))
- NCOR1 (nuclear receptor corepressor 1)
- PRKCA (protein kinase C alpha)
- SUMF1 (sulfatase modifying factor 1)
- SERPINE2 (serpin family E member 2)
- DENND1A (DENN domain containing 1A)
- AHNAK2 (AHNAK nucleoprotein 2)
- PMEPA1 (prostate transmembrane protein, androgen induced 1)
- UTRN (utrophin)
- RIN2 (Ras and Rab interactor 2)
- NEDD4L (NEDD4 like E3 ubiquitin protein ligase)
- FER (FER tyrosine kinase)
- SMAD2 (SMAD family member 2)
- MARCKS (myristoylated alanine rich protein kinase C substrate)
- ATG7 (autophagy related 7)
- RPS6KA2 (ribosomal protein S6 kinase A2)
- TTC19 (tetratricopeptide repeat domain 19)
- LCORL (ligand dependent nuclear receptor corepressor like)
- PTK2 (protein tyrosine kinase 2)
- PALM2AKAP2 (PALM2 and AKAP2 fusion)
- FMNL2 (formin like 2)
- ZMYND8 (zinc finger MYND-type containing 8)
- GPATCH8 (G-patch domain containing 8)
- SDCCAG8 (SHH signaling and ciliogenesis regulator SDCCAG8)
- TPT1 (tumor protein, translationally-controlled 1)
- SLC38A1 (solute carrier family 38 member 1)
- CNOT2 (CCR4-NOT transcription complex subunit 2)
- SNX9 (sorting nexin 9)
- CANX (calnexin)
- RAD51B (RAD51 paralog B)
- DTNA (dystrobrevin alpha)
- PCED1B (PC-esterase domain containing 1B)
- IARS1 (isoleucyl-tRNA synthetase 1)
- PURA (purine rich element binding protein A)
- ZFYVE28 (zinc finger FYVE-type containing 28)
- LAMB1 (laminin subunit beta 1)
- GOLGA3 (golgin A3)
- ITGA3 (integrin subunit alpha 3)
- PHLDB2 (pleckstrin homology like domain family B member 2)
- DPYD (dihydropyrimidine dehydrogenase)
- BHLHE40 (basic helix-loop-helix family member e40)
- RAI14 (retinoic acid induced 14)
- ZBTB38 (zinc finger and BTB domain containing 38)
- NCOA6 (nuclear receptor coactivator 6)
- SASH1 (SAM and SH3 domain containing 1)
- GPC5 (glypican 5)
- CD55 (CD55 molecule (Cromer blood group))
- DOCK3 (dedicator of cytokinesis 3)
- LRCH3 (leucine rich repeats and calponin homology domain containing 3)
- ANGPTL4 (angiopoietin like 4)
- THSD4 (thrombospondin type 1 domain containing 4)
- CUX1 (cut like homeobox 1)
- GNB1 (G protein subunit beta 1)
- SLC38A2 (solute carrier family 38 member 2)
- GOLGB1 (golgin B1)
- MAML3 (mastermind like transcriptional coactivator 3)
- RBMS1 (RNA binding motif single stranded interacting protein 1)
- ERC1 (ELKS/RAB6-interacting/CAST family member 1)
- UGGT2 (UDP-glucose glycoprotein glucosyltransferase 2)
- NBEAL1 (neurobeachin like 1)

Set: Canagliflozin (hemihydrate)_SW 1271
Canagliflozin (hemihydrate) perturbation in SW 1271 cell line (Tahoe Therapeutics)
